# Nr2e3 Ectopic expression - (NRL null retinas expressing NR2E3) mouse GSE5338 sample 2384

Organism: Mus musculus
Source: Enrichr library Gene Perturbations from GEO
Set type: genes differentially expressed after knockdown, knockout, mutation or overexpression of the named gene
Resource: http://www.ncbi.nlm.nih.gov/geo/

Up-regulated or higher (145):
Cnga1 Adgrf4 Spata1 Spry2 Phldb2 Mir124-2hg Macir Frmpd1 Itga4 Gm3373 Edn2 Mogat1 Anxa2 Gm2897 Hapln4 Slc2a13 9330159M07Rik LOC102635290 St8sia1 LOC624295 Btc Gadd45b Nuak2 Akap12 GM7844
Hpcal4 1200016E24RIK Klhl9 Rock2 2700079J08Rik Selenop Rnaset2b Asphd2 BB114814 B230220N19Rik Cd47 LOC100503721 Setdb2 Mex3b Dhrs3 Slc22a29 Fnip2 8430426J06Rik C4bp-ps1 LOC100505027 Irs1 Chsy1 Herc3 H3c14 LOC100503456
E2f6 Ahrr Fbxl5 Cartpt Vax2os Tmem35a Ripk4 Kcnj14 Clec5a Rasgef1a H3f5 Dynlrb2 Aqp1 Fhip1a Klhl29 Sgk1 Slc24a1 B4galt1 Trim54 Def6 Agtpbp1 4930517J16Rik Zbtb18 Ndrg1 Dpysl2
Camk1d 3930401B19Rik Tnnt2 Tnfrsf13c 2810037O22Rik Map1a Zfyve28 Lrrc2 Frmpd2 Rho Ankrd29 A230091C14Rik Gnaz Speer4a2 Gngt1 5830443J22Rik Pcolce Pcdhb20 Pdc Cldn25 Gpr152 Cdr2 Ybx3 Pcmtd2 Slc1a1
Zfp36l2 Tnpo1 Hipk3 Cnksr1 Hey2 Mt1 Caprin2 Zfp239 9230111E07Rik LOC100504841 Csprs Kctd16 Pde6b Hnf4aos AY036118 Pde6a Mt2 Heg1 Isl2 Zfp607b Saa2 Nr2e3 Ptpn20 Gm10482 AW049021
Samd7 Nudt6 Alpl Cadps2 9430037G07Rik D1Ertd564e C530044C16Rik Cd8b1 Mmd Sec22c Samd4 Speer8-ps1 4933436I01Rik Coro2a Mboat1 Cngb1 Hk1 Prkca Srgap1 Serinc5

Down-regulated or lower (454):
1010001B22Rik, 1300002E11Rik, 1500032P08Rik, 1700096K18Rik, 2610035F20Rik, 2810038L03Rik, 3110056J03Rik, 4732423E21Rik, 4930434J08Rik, 4930447C04Rik, 6430597G12RIK, 6430706D22Rik, A330106F07Rik, A730073F16RIK, A830039N20Rik, A930003A15Rik, A930005G22Rik, A930009A15Rik, A930033H14Rik, A930035E12RIK, Abcb4, Abhd14b, Abhd3, Abracl, Acbd6,
Ackr1, Acsl3, Adcy2, Adrb1, Ago1, AI847159, Ajuba, Amfr, Ampd2, Amy1, Ank, Anp32b, Antxr2, Apex1, Aplp1, Appl2, Arhgap33, Arhgdib, Arl8b, Armc10, Armcx1, Arpc3, Arr3, As3mt, Atp6ap1,
Atp6v0d1, Atp6v1c1, B330016D10Rik, B3glct, B3GNT1, Bach2, Bcap29, Bcat1, BE949265, Bend5, Bhlhe22, Bmp15, Bnip3l, Brd7, Bud31, C030009J22Rik, C030034E14Rik, C1qbp, Cabp5, Cacna1h, Cacybp, Cadm3, Calm1, Calu, Camk2b,
Camk2n2, Casp2, Casp7, Ccdc136, Cckbr, Ccne2, Cct5, Cct7, Cdc25b, Cdh11, Cdk1, Cep170b, Cfap96, Chic2, Chkb, Clca1, Cldn12, Clic4, Clk2, Clpb, Cltrn, Cngb3, Cntln, Col4a5, Commd10,
Copz1, Creld2, Crmp1, Crot, Crxos, Crybg3, Ctdp1, Cuedc1, D030063E12, D830036C21Rik, Dancr, Dbp, Ddb2, Ddx20, Ddx3y, Dennd4c, Dmac2l, Crp, Dnaja1, Dock11, Donson, Ece1, Egflam, Ehd4, Eid1,
Eid2, Eif1a, Elapor2, Elovl2, Elovl5, Emc10, Emc2, Emc3, Eml4, Epha10, Epha8, Ephx2, Erich6, Ermap, Fabp7, Fam114a2, Fam89a, Fam91a1, Farp2, Fbxo25, Fchsd1, Fitm2, Fkbp9, Fmn1, Fmnl2,
Fnta, Fpgt, Fras1, Frmd3, Gabarap, Gabarapl1, Gabrb3, Gabrg2, Galnt13, Gas2, Gdpd3, Gem, Gins1, GM19831, Gm20383, Gm20747, Gm4792, Gm7367, Gnat2, Gnb3, Gngt2, Gpat3, Gpatch1, Gpr155, Gsk3a,
Guca1a, Guk1, Gulo, Gzf1, H19, Harbi1, Hars2, Hba-a2, Hbb-b1, Hcfc2, Hmga1b, Homer1, Hopx, Hpf1, Hsp90b1, Hspa1a, Hspa1b, Hspa5, Hspb6, Htra1, Hunk, Idi1, Igsf3, Il18, Insm2,
Itprid2, Kcnd3, Kcne2, Kcnh8, Kcnmb2, Kctd15, Kdm1b, Kdm2b, Klhl4, Kpna4, L3hypdh, Lig1, LOC100503186, LOC100504837, Lrp11, Lrp4, Lrrc75b, Lrrc8b, Lrrn3, Lysmd1, Lzts2, Macroh2a2, Malsu1, Gckr, Map6,
Map7d1, Mb21d2, Mcts1, Megf9, Meis2, Mettl9, Mgat4b, Minar2, Morc4, Moxd1, Mrps23, Mrps35, Mrps6, Msh6, Psap, Mtnr1a, Mtpn, Mtus1, Mylk, Myo1h, Mzb1, Ncoa6, Ndufaf4, Ndufs2, Negr1,
Nhlh2, Notch2, Nrcam, Nudt11, Olfm1, Opn1mw, Opn1sw, Ormdl1, Oser1, Osgep, Otop3, Otud7a, P3h3, P4hb, Pals2, Pank4, Paqr3, Pard6b, Pcbd1, Pcdh15, Pcdha2, Pde6c, Pde6d, Pde6h, Pdgfa,
Pdha1, Pdzd8, Pgam5, Pgap4, Pgd, Pigp, Pik3c3, Pik3r1, Pik3r3, Pip4p1, Pisd-ps1, Plcxd2, Plec, Plpp5, Pnp, Pnp2, Pnpla3, Polr2b, Polr3gl, Pomp, Ppfia2, Ppic, Ppip5k1, Ppm1e, Ppp1ca,
Ppp1r17, Pradc1, Prdx2, Prickle2, Prpf8, Psma7, Psmb7, Psmd8, Ptgr3, Lars1, Ptprg, Pygm, Pyurf, Rab33b, Rab40c, Rabggtb, Ralyl, Rars1, Reep4, Rerg, Rfesd, Rgl2, Rgl3, Rgs7, Rhoq,
Riiad1, Ripply3, Rmst, Rnd2, Rnd3, Robo2, Rprm, Rspo2, Rtl8c, Rtn1, Cabp1, Sar1b, Scarb1, Scg3, Scrib, Scrn1, Sdf2, Selenos, Septin4, Serpine2, Sfr1, Sh3gl2, Shisal1, Ski, Slc15a2,
Slc17a7, Slc18b1, Slc1a7, Slc24a2, Slc25a33, Slc31a1, Slc35b1, Slc49a4, Slc4a10, Slitrk6, Smad7, Smim13, Smpdl3a, Smug1, Snrk, Socs5, Sos2, Sowahc, Spcs3, Sphkap, Spred1, Sprtn, Sptssa, Ssr2, Stk24,
Stradb, Strip2, Strn4, Sumf1, Sv2b, Svip, Swi5, Swsap1, Tafa3, Tafa5, Tax1bp3, Tcta, Tex26, Thap11, Thsd7a, Tm7sf2, Tmeff1, Tmem106c, Tmem158, Tmem178, Tmem178b, Tmem18, Tmem230, Tmem26, Tmem39b,
Tmem70, Tmsb10, Tmx2, Tnfsf13, Tnfsf9, Tprg1l, Tram1l1, Trappc2, Trappc2b, Trhde, Triap1, Trim39, Trim9, Tsr1, Ttc27, Tuft1, Tusc1, Txndc12, Ube2e1, Ubqln4, Ugt2b36, Unc80, Uso1, Usp10, Usp46,
Usp54, Vamp4, Vcp, Vezf1, Vezt, Vps37b, Wdr31, Wscd2, Wwc1, Xbp1, Xkr6, Xpc, Rad51, Zdhhc16, Zfp141, Zfp275, Zfp41, Zfp512, Zfp593os, Zfp619, Zfp637, Zfp687, Zfp691, Zfp781b, Zfp810,
Zkscan16, Zmym1, Zmym6, Znhit6

Study: GSE5338
